# Riluzole hydrochloride_NCI-H23

Organism: Homo sapiens
Source: Harmonizome dataset Tahoe Therapeutics Tahoe 100M Perturbation Atlas
Set type: drug perturbation
Association: gene-drug perturbation associations by differential expression of gene following drug perturbation
Measurement: gene expression by RNA-seq

Riluzole hydrochloride perturbation in NCI-H23 cell line (Tahoe Therapeutics)

Increased expression (100):
GRAMD1B, YBX3, EEF2, AKAP12, TXNRD1, ACTG1, TPM3, ZFAND3, PABPC1, SEMA3C, ADAR, HNRNPA1, VIM, KPNA4, MARCHF4, IGF1R, HERC4, TEAD1, ATP1B3, NONO, IFI6, TUBA1B, ARPC2, SLC2A3, TRIO,
EXT1, ARID1A, PFN1, LOC112694756, HIVEP2, PPP6R3, NFAT5, ELL2, RRM2, ARHGEF11, SMAD3, HLA-B, KRT18, SMURF2, CPNE1, PRKDC, YWHAZ, CRIM1, KMT2D, UAP1, LATS2, DOCK5, RAB7A, CAP1, CSGALNACT1,
RTN4, STAT3, RAB6A, RPLP0, NR4A3, BNIP3L, SEPTIN2, ARID1B, CMIP, YAP1, TMEM41B, MAP3K14, PTK2, MSN, TMEM245, ZNFX1, LDHA, SYNE2, MDGA2, PRRC2A, SIPA1L1, SHB, PTPRF, EPAS1, ADGRG6,
SUPT6H, TAGLN2, SFPQ, IL6ST, TRIM33, EXOC6B, CSNK1A1, PPP3R1, SPIRE1, TPI1, DPYSL2, SON, ITGA2, MGAT5, KCMF1, NEDD4L, STAT1, RUSC2, USP36, PRELID3B, YBX1, ACTN1, KPNB1, POLR2A, CDCP1

Decreased expression (100):
HSPA5, IMMP2L, TAS2R14, ITPR2, MCL1, PRELID2, RAD51B, AEBP2, LRPPRC, ATRX, RYR3, RSF1, ZCCHC7, ATXN1, FMN1, USP34, HNRNPA2B1, FNDC3B, EHBP1, ZBTB20, MBD5, KIAA1328, AHNAK, RIMS2, BBX,
RBM39, KCNMA1, HMGA2, RYK, ZNF638, WNT2B, MAP4, MTHFD1L, HSP90B1, STYK1, HSP90AB1, NCOA7, CDK13, NABP1, SHANK2, EXOC4, MON2, SMC4, INTS6, EGFR, ITGB1, CD2AP, CANX, PRRC2C, ST3GAL3,
MYSM1, FAF1, GOLGB1, ST7L, RPS6, AP3B1, WDPCP, KDM4B, LARP4B, NEK10, GPATCH2L, DNAH14, DIAPH2, SNX14, TRMT11, ZNF207, SCMH1, TNRC6B, WDR70, ZNF292, CCDC91, ANKRD12, EFNA5, PIBF1, SLC25A51,
MYH15, FXR1, SMYD3, BRWD1, PCF11, ZNF217, PTMA, ARMH4, SLC8A1, SEM1, SBF2, MKLN1, RFC3, AFF3, HP1BP3, H1-0, RPL23, ERO1A, MAGI2, BABAM2, NASP, TMEM14B, NUCKS1, RBM25, IWS1
